Organism: Homo sapiens
Source: CM4AI KOLF21J CRISPRi Gene Perturbation Atlas, Harmonizome

Up-regulated genes (233):
ACY3, ADAD2, ADAM20, ADAMTSL2, ADAMTSL5, ADGRE5, ADNP, AKNAD1, ALDH3B1, ALLC, ANO3, ANXA8, APOBEC3A, AQP1, AQP7, ARMH2, ARSF, ASAH2, ASB15, ASCL2, ASIC4, ASPA, ATP1A4, ATP2B3, B3GALT5,
BTG4, C1orf87, C2orf66, CA5A, CAPN9, CC2D2A, CCAR2, CD8A, CDH5, CEP162, CEP295NL, CHMP2A, CHRDL2, CLDN22, CLDN5, CLEC2D, CLEC3A, CLRN2, COLEC10, CPD, CSKMT, CTRB1, CUL1, CX3CR1, CYP1A1,
DDC, DEFB109B, DEFB135, DISP3, DLL4, DNAAF1, ENPP6, ERICH6, EXOC1, EXPH5, FABP1, FAM180A, FARP1, FBXL8, FCHSD2, FCRLB, FER1L5, FGR, FKBP2, FMR1NB, FOXC1, FOXE1, FOXG1, FREM2, FUT6,
GADL1, GALP, GARIN6, GATA4, GCNT3, GCOM1, GJB5, GNG13, GPR37L1, GRIN1, GRIP1, GUCA1C, HAVCR1, HBA1, HEATR9, HIVEP1, HPR, HRH4, IBSP, IFIT1B, IGFL3, IL26, IL5RA, INSRR, IQANK1,
ISL2, ITGAD, ITGAL, ITK, KCNA7, KHDC1L, KLK3, KRIT1, LBP, LBX2, LRRC43, MAMDC4, MBNL1, MDFIC2, MEIG1, MEIKIN, MEIOSIN, MMD2, MS4A4E, MT3, MYBPHL, MYF6, MYO1G, MYOT, NEK6,
NEU4, NGB, NNT, NPAS4, NRCAM, NTRK1, NUTM2D, NXNL1, OR13G1, OR51B2, OR56B1, OR8D4, OTUD3, OTUD6A, PABPC1L, PABPN1L, PADI1, PAGE4, PAPPA, PCDHA11, PCDHAC2, PCDHGB3, PCSK1, PDPR, PFN4,
PIAS3, PIH1D2, PIWIL1, PLA2G2C, PLET1, PLIN5, PLPP4, POU4F1, PRB1, PROKR1, PRR4, PSMD6, PTGDR, PTGER1, PTH1R, PXT1, RAB33A, RANBP10, RAP1GAP, RERGL, REXO1, RFPL3, RGP1, RGS8, RHAG,
RHCE, RHEX, RHOJ, RNASE10, RTL5, SCG2, SDSL, SERPINA12, SERPINB2, SERPIND1, SLC17A9, SLC22A16, SLC22A8, SLC26A9, SLC35G5, SLC39A5, SLC3A1, SLC4A1, SMLR1, SNRPD2, SOAT2, SOST, SRGN, STPG3, TACSTD2,
TAS2R19, TAS2R5, TBC1D10C, TDRD10, TEK, TGS1, TH, TINCR, TMIGD1, TNFSF8, TRADD, TREM2, TSHZ1, TSLP, TSPAN19, TSPYL6, TTC22, TTC9B, UGT1A7, UNC45B, UPK3BL2, UTS2B, VCX3B, VHLL, VSIR,
VSTM2B, VTCN1, WNT9B, WTIP, XAF1, ZAP70, ZNF551, ZYG11A

Silenced gene: ZFTA
